Organism: Homo sapiens
Source: Harmonizome dataset Tahoe Therapeutics Tahoe 100M Perturbation Atlas
Set type: drug perturbation
Association: gene-drug perturbation associations by differential expression of gene following drug perturbation
Measurement: gene expression by RNA-seq

Increased expression (100):
- VEGFA (vascular endothelial growth factor A)
- B2M (beta-2-microglobulin)
- MYH9 (myosin heavy chain 9)
- AKAP12 (A-kinase anchoring protein 12)
- TGFBI (transforming growth factor beta induced)
- UBC (ubiquitin C)
- TNIP1 (TNFAIP3 interacting protein 1)
- SERPINE1 (serpin family E member 1)
- TRIO (trio Rho guanine nucleotide exchange factor)
- KYNU (kynureninase)
- AHNAK (AHNAK nucleoprotein)
- COL6A3 (collagen type VI alpha 3 chain)
- PRSS23 (serine protease 23)
- CALR (calreticulin)
- PLOD2 (procollagen-lysine,2-oxoglutarate 5-dioxygenase 2)
- HYCC1 (hyccin PI4KA lipid kinase complex subunit 1)
- HSP90AB1 (heat shock protein 90 alpha family class B member 1)
- IL6 (interleukin 6)
- SPTBN1 (spectrin beta, non-erythrocytic 1)
- MACF1 (microtubule actin crosslinking factor 1)
- ATP13A3 (ATPase 13A3)
- RPS12 (ribosomal protein S12)
- COL6A1 (collagen type VI alpha 1 chain)
- ITGA2 (integrin subunit alpha 2)
- ARRDC3 (arrestin domain containing 3)
- FAM13A (family with sequence similarity 13 member A)
- MAP1B (microtubule associated protein 1B)
- RPL3 (ribosomal protein L3)
- MYL6 (myosin light chain 6)
- TRA2A (transformer 2 alpha homolog)
- EFNA5 (ephrin A5)
- ACTR3 (actin related protein 3)
- EEF2 (eukaryotic translation elongation factor 2)
- NAV1 (neuron navigator 1)
- CDH13 (cadherin 13)
- NPM1 (nucleophosmin 1)
- LOX (lysyl oxidase)
- ELL2 (elongation factor for RNA polymerase II 2)
- RPS3 (ribosomal protein S3)
- SDC4 (syndecan 4)
- PDIA6 (protein disulfide isomerase family A member 6)
- SAMD4A (sterile alpha motif domain containing 4A)
- SLC2A1 (solute carrier family 2 member 1)
- SON (SON DNA and RNA binding protein)
- IGFBP7 (insulin like growth factor binding protein 7)
- WDFY3 (WD repeat and FYVE domain containing 3)
- TMSB4X (thymosin beta 4 X-linked)
- LOXL2 (lysyl oxidase like 2)
- PRICKLE2 (prickle planar cell polarity protein 2)
- YWHAQ (tyrosine 3-monooxygenase/tryptophan 5-monooxygenase activation protein theta)
- ANO6 (anoctamin 6)
- CD44 (CD44 molecule (IN blood group))
- PGK1 (phosphoglycerate kinase 1)
- DIDO1 (death inducer-obliterator 1)
- CALM2 (calmodulin 2)
- MKNK2 (MAPK interacting serine/threonine kinase 2)
- LRRFIP1 (LRR binding FLII interacting protein 1)
- EIF4H (eukaryotic translation initiation factor 4H)
- EIF1 (eukaryotic translation initiation factor 1)
- DNAJA1 (DnaJ heat shock protein family (Hsp40) member A1)
- SEPTIN9 (septin 9)
- CRIM1 (cysteine rich transmembrane BMP regulator 1)
- TENT2 (terminal nucleotidyltransferase 2)
- GNAI3 (G protein subunit alpha i3)
- ESYT2 (extended synaptotagmin 2)
- ARHGAP32 (Rho GTPase activating protein 32)
- MMP2 (matrix metallopeptidase 2)
- PDGFC (platelet derived growth factor C)
- PPP1R15A (protein phosphatase 1 regulatory subunit 15A)
- THBS1 (thrombospondin 1)
- P4HA1 (prolyl 4-hydroxylase subunit alpha 1)
- ANXA1 (annexin A1)
- DSCAM (DS cell adhesion molecule)
- SRRM2 (serine/arginine repetitive matrix 2)
- RAB1A (RAB1A, member RAS oncogene family)
- FAM114A1 (family with sequence similarity 114 member A1)
- BABAM2 (BRISC and BRCA1 A complex member 2)
- MAP4K4 (mitogen-activated protein kinase kinase kinase kinase 4)
- NFE2L1 (NFE2 like bZIP transcription factor 1)
- JARID2 (jumonji and AT-rich interaction domain containing 2)
- MYO10 (myosin X)
- PEA15 (proliferation and apoptosis adaptor protein 15)
- CACNA1C (calcium voltage-gated channel subunit alpha1 C)
- OXSR1 (oxidative stress responsive kinase 1)
- MATR3 (matrin 3)
- PDE4D (phosphodiesterase 4D)
- DNAJB6 (DnaJ heat shock protein family (Hsp40) member B6)
- STC2 (stanniocalcin 2)
- TPT1 (tumor protein, translationally-controlled 1)
- CNBP (CCHC-type zinc finger nucleic acid binding protein)
- HAPSTR1 (HUWE1 associated protein modifying stress responses)
- WDR41 (WD repeat domain 41)
- LDHA (lactate dehydrogenase A)
- OS9 (OS9 endoplasmic reticulum lectin)
- ANXA2 (annexin A2)
- COL7A1 (collagen type VII alpha 1 chain)
- RAB8B (RAB8B, member RAS oncogene family)
- ABLIM3 (actin binding LIM protein family member 3)
- MYLK (myosin light chain kinase)
- ANKRD36 (ankyrin repeat domain 36)

Decreased expression (100):
IGFBP3, NDRG1, FN1, GAPDH, PTPN12, CXCL8, LOC112694756, ITGA3, GLG1, MT2A, TIMP3, VCL, RTN4, JMJD1C, HDLBP, COL1A2, COL1A1, TFPI, MEF2A, FTH1, PHLDA1, EGR1, COG5, ZNF395, PABPC1,
TAS2R14, GOLGA4, ERC2, MKLN1, F3, CLTC, KMT2E, CAV1, PDIA3, SEC24D, TTC3, GNAS, SEMA5A, POTEF, CCDC88A, TOP1, RNF216, SNX14, NFAT5, CLIC4, SLC4A7, TMSB10, GLIS3, PTMA, OGA,
SMYD3, ASPH, N4BP2L2, FUS, ASCC3, PFN1, BIRC6, ACBD3, WSB1, SLC39A14, ITFG1, FTL, RBPJ, TENT4A, SRPK2, DNAJC3, AGAP1, IARS1, TMEM165, ITM2B, ARPC2, PDLIM5, MARCHF6, SETD5, CDK6,
CRLS1, ANKRD11, SDK1, CFDP1, ADNP, UBAP2, ITGB1, ANKRD33B, ZNF207, EGFR, MBD5, SMURF1, KPNB1, BSG, ARB2A, SPAG9, TMEM41B, KCNMA1, FRMD4A, GNB1, TNNC1, SEC31A, AP2B1, CDKAL1, RRBP1

Gene list: Adagrasib_SW 1088
Adagrasib perturbation in SW 1088 cell line (Tahoe Therapeutics)
